Gene list: CPC014 HCC515 6H-s1003-10.0
Species: Homo sapiens
Database: Enrichr library LINCS L1000 Chem Pert
Set type: genes differentially expressed after treatment with a drug or compound
Resource: https://clue.io/

Up-regulated or higher (118):
- ACO2 (aconitase 2)
- ADRA2C (adrenoceptor alpha 2C)
- ADSS2 (adenylosuccinate synthase 2)
- AHNAK (AHNAK nucleoprotein)
- ALOX5AP (arachidonate 5-lipoxygenase activating protein)
- APMAP (adipocyte plasma membrane associated protein)
- APOA1 (apolipoprotein A1)
- ARRB2 (arrestin beta 2)
- ASB4 (ankyrin repeat and SOCS box containing 4)
- ASXL2 (ASXL transcriptional regulator 2)
- ATF4 (activating transcription factor 4)
- ATG3 (autophagy related 3)
- ATP1B2 (ATPase Na+/K+ transporting subunit beta 2)
- AVEN (apoptosis and caspase activation inhibitor)
- AZGP1P1 (AZGP1 pseudogene 1)
- BATF (basic leucine zipper ATF-like transcription factor)
- BAZ2A (bromodomain adjacent to zinc finger domain 2A)
- BBS9 (Bardet-Biedl syndrome 9)
- BMP3 (bone morphogenetic protein 3)
- C11orf71 (chromosome 11 open reading frame 71)
- C2orf68 (chromosome 2 open reading frame 68)
- CACNA1D (calcium voltage-gated channel subunit alpha1 D)
- CAPG (capping actin protein, gelsolin like)
- CAPZA2 (capping actin protein of muscle Z-line subunit alpha 2)
- CBLB (Cbl proto-oncogene B)
- CCHCR1 (coiled-coil alpha-helical rod protein 1)
- CCNC (cyclin C)
- CCND3 (cyclin D3)
- CCT6A (chaperonin containing TCP1 subunit 6A)
- CDC14B (cell division cycle 14B)
- CDC40 (cell division cycle 40)
- CEP68 (centrosomal protein 68)
- CEP72 (centrosomal protein 72)
- CHML (CHM like Rab escort protein)
- CIAO3 (cytosolic iron-sulfur assembly component 3)
- CLCN4 (Cl-/H+ antiporter 4)
- CMTM6 (CKLF like MARVEL transmembrane domain containing 6)
- CNIH4 (cornichon family member 4)
- CNOT8 (CCR4-NOT transcription complex subunit 8)
- COPS7B (COP9 signalosome subunit 7B)
- CPNE6 (copine 6)
- CPOX (coproporphyrinogen oxidase)
- DDX28 (DEAD-box helicase 28)
- DEGS1 (delta 4-desaturase, sphingolipid 1)
- DICER1 (dicer 1, ribonuclease III)
- DNAI2 (dynein axonemal intermediate chain 2)
- EBF2 (EBF transcription factor 2)
- EIF6 (eukaryotic translation initiation factor 6)
- ENDOU (endonuclease, poly(U) specific)
- ENPP1 (ectonucleotide pyrophosphatase/phosphodiesterase 1)
- EP300 (EP300 lysine acetyltransferase)
- ESR1 (estrogen receptor 1)
- FAM234B (family with sequence similarity 234 member B)
- FBXL12 (F-box and leucine rich repeat protein 12)
- FNBP1 (formin binding protein 1)
- FOXN1 (forkhead box N1)
- GP2 (glycoprotein 2)
- HEATR1 (HEAT repeat containing 1)
- HEBP1 (heme binding protein 1)
- HLF (HLF transcription factor, PAR bZIP family member)
- HLTF (helicase like transcription factor)
- HNRNPA3 (heterogeneous nuclear ribonucleoprotein A3)
- HOXA11 (homeobox A11)
- HTT (huntingtin)
- HUNK (hormonally up-regulated Neu-associated kinase)
- IER3IP1 (immediate early response 3 interacting protein 1)
- IL16 (interleukin 16)
- ITCH (itchy E3 ubiquitin protein ligase)
- ITGA2B (integrin subunit alpha 2b)
- ITGA5 (integrin subunit alpha 5)
- ITGA6 (integrin subunit alpha 6)
- ITGB4 (integrin subunit beta 4)
- KIR3DL1 (killer cell immunoglobulin like receptor, three Ig domains and long cytoplasmic tail 1)
- KRIT1 (KRIT1 ankyrin repeat containing)
- LDB3 (LIM domain binding 3)
- LOX (lysyl oxidase)
- MAP2K7 (mitogen-activated protein kinase kinase 7)
- MAP3K3 (mitogen-activated protein kinase kinase kinase 3)
- MAP4K1 (mitogen-activated protein kinase kinase kinase kinase 1)
- MIS18A (MIS18 kinetochore protein A)
- MRPS2 (mitochondrial ribosomal protein S2)
- MTCL2 (microtubule crosslinking factor 2)
- MYO1F (myosin IF)
- NALF2 (NALCN channel auxiliary factor 2)
- NEU2 (neuraminidase 2)
- NRF1 (nuclear respiratory factor 1)
- OLFML2B (olfactomedin like 2B)
- OSM (oncostatin M)
- PDE4DIP (phosphodiesterase 4D interacting protein)
- PGRMC1 (progesterone receptor membrane component 1)
- PIGC (phosphatidylinositol glycan anchor biosynthesis class C)
- PKLR (pyruvate kinase L/R)
- PNP (purine nucleoside phosphorylase)
- PRCP (prolylcarboxypeptidase)
- PROM1 (prominin 1)
- PYY (peptide YY)
- RAI14 (retinoic acid induced 14)
- RBMX (RNA binding motif protein X-linked)
- RECK (reversion inducing cysteine rich protein with kazal motifs)
- REEP4 (receptor accessory protein 4)
- RENBP (renin binding protein)
- SEC23A (SEC23 homolog A, COPII component)
- SHTN1 (shootin 1)
- SORBS1 (sorbin and SH3 domain containing 1)
- SOX4 (SRY-box transcription factor 4)
- TAF4 (TATA-box binding protein associated factor 4)
- TBC1D1 (TBC1 domain family member 1)
- TCF12 (transcription factor 12)
- TCF25 (TCF25 ribosome quality control complex subunit)
- THUMPD2 (THUMP domain 2 tRNA and snRNA guanosine methyltransferase)
- TM6SF1 (transmembrane 6 superfamily member 1)
- TMCO1 (transmembrane and coiled-coil domains 1)
- TRAF5 (TNF receptor associated factor 5)
- TRD (T cell receptor delta locus)
- TUBA1B (tubulin alpha 1b)
- XYLB (xylulokinase)
- ZNF821 (zinc finger protein 821)
- ZNF83 (zinc finger protein 83)

Down-regulated or lower (107):
- ABCA6 (ATP binding cassette subfamily A member 6)
- ABCC10 (ATP binding cassette subfamily C member 10)
- ACRV1 (acrosomal vesicle protein 1)
- ACTL7A (actin like 7A)
- ADAM23 (ADAM metallopeptidase domain 23)
- ADAM28 (ADAM metallopeptidase domain 28)
- ADH1B (alcohol dehydrogenase 1B (class I), beta polypeptide)
- ADSL (adenylosuccinate lyase)
- AGFG1 (ArfGAP with FG repeats 1)
- AGL (amylo-alpha-1,6-glucosidase and 4-alpha-glucanotransferase)
- AKR1C1 (aldo-keto reductase family 1 member C1)
- ALG13 (ALG13 UDP-N-acetylglucosaminyltransferase subunit)
- ALPK3 (alpha kinase 3)
- APOBR (apolipoprotein B receptor)
- AQP5 (aquaporin 5)
- ARHGAP22 (Rho GTPase activating protein 22)
- ASCL3 (achaete-scute family bHLH transcription factor 3)
- B4GALT5 (beta-1,4-galactosyltransferase 5)
- BAZ2B (bromodomain adjacent to zinc finger domain 2B)
- BHLHE40 (basic helix-loop-helix family member e40)
- BMP4 (bone morphogenetic protein 4)
- BRF1 (BRF1 general transcription factor IIIB subunit)
- CALM1 (calmodulin 1)
- CAMSAP2 (calmodulin regulated spectrin associated protein family member 2)
- CASP10 (caspase 10)
- CASP3 (caspase 3)
- CCDC106 (coiled-coil domain containing 106)
- CD33 (CD33 molecule)
- CD44 (CD44 molecule (IN blood group))
- CEP57 (centrosomal protein 57)
- CEP83 (centrosomal protein 83)
- CFLAR (CASP8 and FADD like apoptosis regulator)
- CHRNG (cholinergic receptor nicotinic gamma subunit)
- CHST10 (carbohydrate sulfotransferase 10)
- COG7 (component of oligomeric golgi complex 7)
- COX11 (cytochrome c oxidase copper chaperone COX11)
- CREB1 (cAMP responsive element binding protein 1)
- CREBZF (CREB/ATF bZIP transcription factor)
- CREM (cAMP responsive element modulator)
- CRY2 (cryptochrome circadian regulator 2)
- CTSS (cathepsin S)
- CX3CR1 (C-X3-C motif chemokine receptor 1)
- CXCR4 (C-X-C motif chemokine receptor 4)
- CYP3A43 (cytochrome P450 family 3 subfamily A member 43)
- DDR1 (discoidin domain receptor tyrosine kinase 1)
- DIRAS3 (DIRAS family GTPase 3)
- EDAR (ectodysplasin A receptor)
- EFCAB11 (EF-hand calcium binding domain 11)
- EGFR (epidermal growth factor receptor)
- EGR4 (early growth response 4)
- EHD3 (EH domain containing 3)
- EIF1AX (eukaryotic translation initiation factor 1A X-linked)
- ELAVL1 (ELAV like RNA binding protein 1)
- EPAS1 (endothelial PAS domain protein 1)
- EPB41L1 (erythrocyte membrane protein band 4.1 like 1)
- EPHA3 (EPH receptor A3)
- ETFB (electron transfer flavoprotein subunit beta)
- FADS1 (fatty acid desaturase 1)
- FAM13A (family with sequence similarity 13 member A)
- FBXO11 (F-box protein 11)
- FBXO9 (F-box protein 9)
- FERMT2 (FERM domain containing kindlin 2)
- FGF21 (fibroblast growth factor 21)
- FHL1 (four and a half LIM domains 1)
- FLOT1 (flotillin 1)
- FOXO4 (forkhead box O4)
- FOXP3 (forkhead box P3)
- FPR3 (formyl peptide receptor 3)
- GARRE1 (granule associated Rac and RHOG effector 1)
- GATA1 (GATA binding protein 1)
- GFPT1 (glutamine--fructose-6-phosphate transaminase 1)
- GID4 (GID complex subunit 4 homolog)
- GPD2 (glycerol-3-phosphate dehydrogenase 2)
- GRIK5 (glutamate ionotropic receptor kainate type subunit 5)
- GRM4 (glutamate metabotropic receptor 4)
- GZMK (granzyme K)
- H3C11 (H3 clustered histone 11)
- HGSNAT (heparan-alpha-glucosaminide N-acetyltransferase)
- IDS (iduronate 2-sulfatase)
- IL1B (interleukin 1 beta)
- IPO13 (importin 13)
- JADE2 (jade family PHD finger 2)
- JMJD6 (jumonji domain containing 6, arginine demethylase and lysine hydroxylase)
- JPT2 (Jupiter microtubule associated homolog 2)
- KDELR2 (KDEL endoplasmic reticulum protein retention receptor 2)
- MISP (mitotic spindle positioning)
- MTCL1 (microtubule crosslinking factor 1)
- NMT1 (N-myristoyltransferase 1)
- NPHS2 (NPHS2 stomatin family member, podocin)
- NPY4R (neuropeptide Y receptor Y4)
- NRG1 (neuregulin 1)
- OSGIN1 (oxidative stress induced growth inhibitor 1)
- PCM1 (pericentriolar material 1)
- PLEKHH3 (pleckstrin homology, MyTH4 and FERM domain containing H3)
- PPARG (peroxisome proliferator activated receptor gamma)
- PPP6R1 (protein phosphatase 6 regulatory subunit 1)
- RERGL (RERG like)
- SGCB (sarcoglycan beta)
- SYNE2 (spectrin repeat containing nuclear envelope protein 2)
- TBC1D31 (TBC1 domain family member 31)
- TFDP1 (transcription factor Dp-1)
- TSEN2 (tRNA splicing endonuclease subunit 2)
- UTP25 (UTP25 small subunit processome component)
- WASHC4 (WASH complex subunit 4)
- ZDHHC11 (zDHHC palmitoyltransferase 11)
- ZSCAN18 (zinc finger and SCAN domain containing 18)
- ZSCAN2 (zinc finger and SCAN domain containing 2)
